Gene set: IQ 1_SW 1088
Species: Homo sapiens
Database: Harmonizome dataset Tahoe Therapeutics Tahoe 100M Perturbation Atlas
Description: IQ 1 perturbation in SW 1088 cell line (Tahoe Therapeutics)
Set type: drug perturbation
Association: gene-drug perturbation associations by differential expression of gene following drug perturbation
Measurement: gene expression by RNA-seq

Increased expression (100):
COL6A3, GAPDH, MT2A, B2M, HLA-B, CALR, SDC4, HOOK2, HSP90B1, TGFBI, FTH1, MYH9, ADM, NDRG1, ARRDC3, TMSB10, VEGFA, SERPINE1, POLR2A, MCL1, STC1, ELL2, SOD2, SLC25A37, ITGA5,
EEF2, NAMPT, FAM13A, SHB, SLC6A6, TMED9, FNDC3B, PLEC, ANXA2, SND1, HDLBP, ITGA3, GFPT1, BDP1, YWHAZ, P4HA1, DDIT4, MACF1, LMNA, CTSB, EIF4H, RAB1A, CALU, TRA2A, CSNK1A1,
ACBD3, SMAD3, MARCHF6, BHLHE40, UBC, ERO1A, HSP90AA1, PMM2, TNIP1, COL6A2, HLA-A, TXNIP, PPIB, FXR1, IQGAP1, SPTBN1, MORF4L2, JAG1, HIP1, LOXL2, DKK3, LGALS3, RPL3, HIVEP3, RALY,
EMP1, AKAP9, CLINT1, ANO6, DSCAM, SETD5, TMSB4X, PPP1R15A, EIF1, APP, PDIA4, RABGEF1, SFTPA2, MYO9B, GLS2, MTPN, PRELID2, PTK2, EIF4A1, RNMT, WSB1, IGFBP6, RBM39, NDEL1, APLP2

Decreased expression (100):
CXCL8, VIM, POTEF, TIMP3, PHLDA1, CALD1, IGFBP3, COL1A1, F3, HSPA5, COL1A2, IL6, CDH13, ZC3HAV1, GLIS3, TPM1, TNS3, LOX, TFPI, ENO1, VCL, DST, CDK6, HMGA2, TMEM158,
SPARC, PSD3, SERPINE2, TPT1, CLIC4, PRSS23, PDLIM5, COL5A2, ETV6, SOX5, MAP4, STARD13, CUX1, AHR, SEPTIN7, ASPH, BCAT1, FN1, SBF2, RAD51B, CENPF, TAX1BP1, RASAL2, PDIA3, JMJD1C,
AKAP12, HIBADH, CENPE, ASCC3, BIRC3, RAI14, SEMA5A, TUBA1B, CAV1, MAML2, MMP12, ZFAND3, DYNC2I1, COL6A1, TRPS1, DIAPH3, HMMR, EVI5, ARHGAP24, HP1BP3, SDK1, MKLN1, AGAP1, PTPRG, HLCS,
ARHGEF12, TRIO, TMEM167A, AAK1, NF1, RAPGEF2, TAS2R14, FER, ADAMTS6, TENM3, RPS23, CYB5R3, HSPD1, ERBIN, NIPBL, RPS6, PTPRJ, CAPZB, TENT5A, REV3L, RBMS1, LIMA1, FBN1, DCBLD2, RALGAPB
